Set: CPC013 MCF7 6H-hy-50877-10.0
Species: Homo sapiens
Database: Enrichr library LINCS L1000 Chem Pert
Set type: genes differentially expressed after treatment with a drug or compound
Resource: https://clue.io/

Up-regulated or higher (52):
- CBFA2T2 (CBFA2/RUNX1 partner transcriptional co-repressor 2)
- CLCN7 (Cl-/H+ antiporter 7)
- INE1 (inactivation escape 1)
- ARHGAP12 (Rho GTPase activating protein 12)
- C11orf71 (chromosome 11 open reading frame 71)
- NUDT7 (nudix hydrolase 7)
- ARID4B (AT-rich interaction domain 4B)
- SORBS3 (sorbin and SH3 domain containing 3)
- BATF (basic leucine zipper ATF-like transcription factor)
- AKAP13 (A-kinase anchoring protein 13)
- COPS8 (COP9 signalosome subunit 8)
- CCDC59 (coiled-coil domain containing 59)
- ARHGAP28 (Rho GTPase activating protein 28)
- CR2 (complement C3d receptor 2)
- CWC25 (CWC25 spliceosome associated protein)
- ADH5 (alcohol dehydrogenase 5 (class III), chi polypeptide)
- H2BC8 (H2B clustered histone 8)
- CBLL1 (Cbl proto-oncogene like 1)
- CRY2 (cryptochrome circadian regulator 2)
- EPHA3 (EPH receptor A3)
- CDH3 (cadherin 3)
- MPC2 (mitochondrial pyruvate carrier 2)
- CLPX (caseinolytic mitochondrial matrix peptidase chaperone subunit X)
- CAPN10 (calpain 10)
- NAXD (NAD(P)HX dehydratase)
- USP1 (ubiquitin specific peptidase 1)
- PRLH (prolactin releasing hormone)
- DLGAP4 (DLG associated protein 4)
- SMNDC1 (survival motor neuron domain containing 1)
- TRIM13 (tripartite motif containing 13)
- PROS1 (protein S)
- CRISP1 (cysteine rich secretory protein 1)
- GGA2 (golgi associated, gamma adaptin ear containing, ARF binding protein 2)
- C2CD5 (C2 calcium dependent domain containing 5)
- GCLC (glutamate-cysteine ligase catalytic subunit)
- ELAC2 (elaC ribonuclease Z 2)
- CDC20 (cell division cycle 20)
- FUS (FUS DNA/RNA binding protein)
- SSBP2 (single stranded DNA binding protein 2)
- CD40 (CD40 molecule)
- DLG5 (discs large MAGUK scaffold protein 5)
- HNF4A (hepatocyte nuclear factor 4 alpha)
- CRYZ (crystallin zeta)
- PSMA7 (proteasome 20S subunit alpha 7)
- DSG2 (desmoglein 2)
- IGF1R (insulin like growth factor 1 receptor)
- ARHGEF18 (Rho/Rac guanine nucleotide exchange factor 18)
- KIR3DL1 (killer cell immunoglobulin like receptor, three Ig domains and long cytoplasmic tail 1)
- PRCP (prolylcarboxypeptidase)
- KAT8 (lysine acetyltransferase 8)
- LOXL1 (lysyl oxidase like 1)
- CACYBP (calcyclin binding protein)

Down-regulated or lower (30):
ADGRB1, ADRB2, AFF1, AGXT, ALAD, ANXA7, ASMT, BAHD1, BTD, CCDC25, CDC23, CEP135, CILP, CLDN7, CNIH1, DEPDC5, DPP6, DPY19L2P2, DSP, ELK4, FAM163A, HLA-DMA, ICAM3, LINC01565, LPGAT1,
MAP2K7, MELK, NOP14-AS1, RAI14, WASHC3
